CPC014 MCF7 6H-gr-109-10.0
Homo sapiens, Enrichr library LINCS L1000 Chem Pert

Set type: genes differentially expressed after treatment with a drug or compound
Resource: https://clue.io/

Up-regulated or higher (39):
TP53BP1 TCF12 COX7B HNRNPA3 NPHP4 PPIL2 BHLHE40 DDX31 HK1 NUP133 ADCY9 CCDC92 AK2 ALDH18A1 PKLR ZNF451 LRP5L FERMT2 ADRA1A CDK10 CWH43 KRAS KCND3 COX7A2 BNC2
APIP ARHGAP12 FDFT1 RAC2 KCNQ1 USP14 SORBS3 ASIC2 ACSBG1 PROS1 KAT8 TRIM13 BTBD2 MYO1F

Down-regulated or lower (18):
SATB1 CREBL2 SMARCA4 NOSIP CAP2 CIB2 LOC644450 TRAPPC6A BAHD1 KLHL27 GPR161 POLD4 ALX3 BRD7 DTX3 DOCK6 HMBS DYNLL1
